Gene set: Tenovins
Species: Homo sapiens
Database: Enrichr library LINCS L1000 Chem Pert Consensus Sigs
Set type: genes differentially expressed after treatment with a drug or compound
Resource: https://maayanlab.cloud/sigcom-lincs/#/Download

Up-regulated or higher (243):
ABCA1, ABCA8, ABLIM1, ACKR3, ADGRL2, ADH5, ADIRF, ADO, AKAP12, AKT3, ANXA1, ANXA3, AP1S2, ARHGAP29, ASPA, ASTN2, ATP10B, ATP1A2, ATP2A3, ATP2B4, ATP8A1, ATP9A, AXL, BASP1, BDNF,
BEX3, BHLHE41, BNC2, BST2, CALML3, CCDC85B, CCNG1, CCR7, CD36, CD40, CDH6, CDK5R1, CDK6, CEACAM5, CHAC1, CHL1, CLCA4, CLEC2B, COL14A1, COL4A5, COL9A2, CORO1A, CPS1, CSF2RB, CSGALNACT1,
CSTA, CTSS, CXADR, CXCL5, CXCL8, CYB5R2, CYBA, CYP2J2, DACH1, DCLK1, DDA1, DHDDS, DKK3, DPYD, DPYSL3, DSC1, DUOX2, DUSP7, EFNB2, EGR2, EHD3, EIF4G3, EPHA2, EPHA3, EPN2,
ERAP2, F2RL1, FA2H, FABP4, FABP5, FBN1, FCGBP, FCHO1, FERMT1, FEZ1, FGF13, FHL1, FLG, FLRT3, FMO2, FOXF1, FOXF2, FSTL1, FUT8, FXYD5, FYB1, FZD10, G0S2, GALC, GATA3,
GMFG, GNAS, GNG11, GOLGA8H, GSPT2, GSTT1, HEBP2, HEY1, HOXB13, HOXD1, ID1, IER2, IFI16, IKZF1, IMPA1, ISOC1, ITGA2B, ITM2A, JUNB, KIF5C, KLF4, KRT1, L1CAM, LAMA2, LAMP5,
LARP6, LCP1, LMO2, LRRC37A3, LRRN3, LXN, LYPD3, MAF, MAOB, MAP3K5, MAP4K4, MAP7, MARCKSL1, MEOX1, MFNG, MICAL2, MKNK2, MLLT3, MUC2, MUC4, MXRA5, MYRF, NANOG, NAV3, NDN,
NFKBIA, NID2, NKX3-1, NOTCH2, NPAS2, NQO2, NR2F1, NR2F6, NRCAM, NRIP1, NSG1, OPRPN, OXTR, P2RY13, PBX1, PDZD2, PDZRN3, PGLS, PHACTR2, PI3, PIP, PIP4K2A, PKIA, PLA2G2A, PLBD1,
PLPP2, PLXNC1, POLE2, PRDX2, PRKACB, PRKAR2B, PRKCA, PSMD5, PTGER4, PTK6, PTPN7, QSOX1, RAP1GAP2, RASSF2, RECK, REXO2, RGS17, RHOF, RIN2, RPS27L, RUNX3, S100A11, SELL, SEMA3C, SEMA5A,
SEMA6A, SERPINB4, SERPINB5, SESN1, SGK1, SH3BGRL3, SLC12A2, SLC4A4, SMURF2, SNCA, SOX9, SPINK5, SPRY2, SRPX, SSPN, SST, STOM, STXBP2, TAGLN2, TAL1, TAP1, TARP, TFAP2C, TFF1, THBS4,
TMEFF1, TMEM176B, TMEM47, TNFAIP2, TNFRSF10B, TNFRSF21, TP63, TPK1, TRIM29, TRIM36, TRIP6, TSPO, TYRP1, ULK2, VASH1, WLS, WWTR1, ZNF652

Down-regulated or lower (242):
ABCA3, ABHD4, ACAT2, ACOX2, ACP5, ACSL1, ACSM3, ACTA1, ADK, AFP, AGT, AKR1B10, AKR1C1, AKR1C2, AKR1C3, ALB, AMBP, AMDHD2, ANPEP, APOBEC3B, APOM, ARL6IP1, ARL8B, ARPP19, ASCL1,
ASPM, ASPN, ATAD2, ATP6V1D, BIRC5, BLNK, C4BPA, CAPN2, CCL18, CCL20, CCNA2, CCNB1IP1, CCNB2, CD74, CD9, CDC20, CDCA3, CDH1, CDK1, CDKN3, CHI3L1, CHMP4A, CHN2, CIAO3, CKB,
CKS2, CLEC11A, COL2A1, COPS7A, CPB2, CRYAB, CS, CSTB, CTDSPL, CTSH, CYP1A1, CYP1B1, CYP51A1, DDIT4, DEPP1, DIO1, DIPK1A, DLGAP5, DNAJB4, EEF1A2, EFR3A, EIF1AY, EIF3H, ENO2, EPCAM,
EPHX1, ESR1, FABP1, FADS2, FAXDC2, FGG, GALNT3, GC, GGA2, GLUL, GPNMB, GRB14, GREB1, GRIA2, GRINA, GSAP, GSTA1, HDAC5, HERPUD1, HMGB2, HMGB3, HMMR, HMOX1, HNMT, ICAM1,
IDH2, IDI1, IFIT1, IFRD1, IFT88, IGFBP1, IGFBP2, IGFBP5, IMPDH2, INSIG1, IPO13, ISLR, ITGB1BP1, KIF20A, KMO, KRT15, KRT23, LDLR, LETMD1, LPCAT1, LSS, LUM, LY6E, MAFB, MEF2A,
MELK, METRN, MGP, MMP11, MSMO1, MTA1, NDC80, NDRG1, NEFM, NEK2, NEU1, NFYA, NGRN, NPC2, NPIPA1, NR2F2, NSDHL, NT5E, NUPR1, OBSL1, ODC1, ORM1, PAH, PCK2, PDE4DIP,
PDLIM1, PDLIM5, PDPK1, PEG10, PEG3, PENK, PEX6, PFKM, PGC, PHGDH, PITX1, PLK1, PLS3, PNPLA3, POT1, PRAME, PRC1, PRG2, PROM1, PSPC1, PSPH, PTGES3, PTK7, PTP4A1, PTPN2,
PTTG1, RAB13, RAB20, RACGAP1, RAMP1, RBBP8, RNASE1, RNF167, RPS4Y1, RPS5, RUBCNL, S100A14, SAA4, SCGB1A1, SCNN1A, SCRG1, SDC2, SELENOP, SERPINA1, SERPINA5, SERPINF1, SFRP1, SFTPA2, SFTPB, SFTPC,
SFTPD, SH3YL1, SIRAL2, SIX2, SLC38A4, SMC4, SNTB1, SORBS2, SPP1, SQLE, ST6GAL1, STARD13, STX1A, SULT1A1, SULT1A2, TAX1BP1, TIMP3, TMEM106C, TMEM14A, TMEM97, TMT1A, TNNC2, TNNI2, TNNT1, TOM1L1,
TOP2A, TPX2, TSC22D3, TUBB6, TXNDC9, TXNL4B, UBE2C, UBL3, UCP2, UTP14A, VDR, VEGFA, VPS28, WT1, XCL1, ZBTB18, ZNF410
